# WAY-262611

Organism: Homo sapiens
Source: Harmonizome dataset LINCS L1000 CMAP Chemical Perturbation Consensus Signatures
Set type: small molecule perturbation
Association: gene-small molecule associations by differential expression of gene following small molecule perturbation
Measurement: gene expression by L1000 assay

Increased expression (2):
- MTHFD2 (methylenetetrahydrofolate dehydrogenase (NADP+ dependent) 2, methenyltetrahydrofolate cyclohydrolase)
- MAFB (MAF bZIP transcription factor B)

Decreased expression (5):
- CRB1 (crumbs cell polarity complex component 1)
- DCLK2 (doublecortin like kinase 2)
- PGAM1 (phosphoglycerate mutase 1)
- NHLH2 (nescient helix-loop-helix 2)
- TSPAN4 (tetraspanin 4)
